Melengestrol
Homo sapiens, Enrichr library LINCS L1000 Chem Pert Consensus Sigs

Set type: genes differentially expressed after treatment with a drug or compound
Resource: https://maayanlab.cloud/sigcom-lincs/#/Download

Up-regulated or higher (247):
NFATC4, PAX5, CHN1, EGR1, EMC2, PTP4A1, UBE2E3, SFTPB, INHBB, KRT13, TACSTD2, C5, PCLO, KAT2B, COL4A5, ALB, PIK3CA, CLIC3, SFTPA2, VTCN1, ANO1, LYPLA1, MTCL1, HSD17B4, TSKU,
HSPA2, ZMYM2, IL1R2, SPRR3, SLC75A1, FGB, TJP2, ADAM10, ADM, KRT5, ACLY, GNA15, CST6, FABP5, TNC, NFATC3, KRT23, GCA, TF, EFHD1, SWAP70, MT1X, SPRR1A, TNS3, STXBP1,
MOXD1, AGRN, KRT1, MBP, WIPI1, ZNF395, DSP, PPL, BHMT, KRT17, KRT6B, TTN, GC, EREG, GABRP, SPRR2B, PAPSS1, VSNL1, KIAA0232, SCEL, MAGEA6, PAH, CUEDC1, SLC2A3, PCOLCE2,
DIO1, PLXNA1, FGFR3, ENPP2, CD200, AKR1C2, RBM47, GREM1, MMD, SEMA5A, DIO2, FAM3C, PCOLCE, PKM, SIRT3, COL5A2, TYRP1, VPS72, CALR, GRB7, GPR37, F12, EFHC1, FGF1, CTSV,
SPINK5, MAGEA1, THBS2, CKB, DNAJC6, PAPSS2, SERPINB3, PTPRZ1, HHEX, EGLN3, EMP1, DEFB1, CRNN, CD9, TAGLN2, ACTA1, KRT6A, ZNF217, UPK1B, ID1, CDH1, PLK1, ECM1, TUBB4B, S100A9,
ATF3, APLP1, SHTN1, HABP2, TENT4A, SLCO4A1, PIR, RASGRP3, MAGEA3, RGL2, LMNA, RHCG, NUP85, LY6D, DDX21, TUBB2A, PLCB1, CLDND1, SPINK1, NOTCH3, CRELD2, CRABP2, S100B, SIK1, NEBL,
CELSR1, TMPRSS11E, MMP19, TRPM4, ATP11B, STC2, GFAP, CALM3, PHLDA1, NQO1, ISG15, FABP4, SERPINB2, MAGEA12, GPM6A, PERP, CALML3, RAB11FIP1, GHR, FGA, JUP, APOD, COQ8A, FZD5, CCL21,
IGSF3, IL1RN, PPIB, CIB1, APOH, WDR45B, PPOX, S100A7, IL1R1, KRT16, HPGD, SEC14L1, MYO6, RAB20, TRPS1, TTR, UBE2C, KLK10, LPL, IGFBP2, CLCA2, PFKFB3, LYPD3, TUBB3, ABL1,
IFT88, IDH2, ABCA2, TMEM14A, TMPRSS11D, MB, RCBTB1, KIT, PLEKHB1, ALDH5A1, KRT14, DDAH2, NOL3, IFT25, RAB25, SMYD3, COL3A1, PLS3, KLHL2, SPRR1B, TGM3, AREG, HMG20B, SPON2, CRCT1,
SHB, IVL, APOBEC3B, ENAH, S100A2, RLN2, DSG1, PRAME, NUP93, HILPDA, PLPPR4, ACBD3, ANK2, GALNT3, CNPY3, FGG, CHD7, ADK, GEM, PLPPR1, ARL4C, RGCC

Down-regulated or lower (250):
ABCG2, ACAT2, ACE2, ACOX2, ACTN1, ADA2, ADAMDEC1, ADGRG2, AIF1, AKAP12, AKR1B1, ALDH1A1, ALDH1A2, ALG8, ALOX5AP, AMD1, ANOS1, AOC1, AP2M1, APOA1, APOC1, ATP9A, AXL, BASP1, BCL11B,
BHLHE41, BID, BIRC3, BTG2, C1QA, C1QB, C2, CAMP, CASP10, CCL4, CCL8, CD14, CD163, CD3D, CD52, CD53, CFB, CHRDL1, CILP, CITED1, CLDN15, CLGN, CLU, CNIH1, CNN1,
CNPY2, CPVL, CRK, CSGALNACT1, CST3, CTSS, CYBB, CYBRD1, DACT1, DEFA5, DEFA6, DES, DGAT1, DHRS2, DIXDC1, DMBT1, DNAJA3, DNAJC1, DSE, DTX4, EEF1D, ENPP1, EPHB2, ERBB2, FADS1,
FADS2, FBLN5, FBN1, FCER1G, FGF13, FGL2, FHIT, FHL1, FHL2, FN1, FUT8, FYB1, GALNT6, GAS1, GATA3, GBP2, GCH1, GDE1, GIMAP6, GLIPR1, GNA11, GPA33, GPD1L, GPRC5B, GTPBP8,
GYG1, GZMA, HEATR1, HLA-DPA1, HLA-DPB1, HLA-DQA1, HLA-DQB1, HLA-DRA, HSD11B1, IARS2, ICAM2, IFI16, IFITM1, IFITM2, IFRD2, IGF1, IGFBP5, IL13RA2, IQGAP2, ITGA6, ITGB2, ITM2A, JAM3, KAZN, KCNE4,
KCTD12, KHDRBS3, KLHDC2, LAPTM5, LEF1, LGALS3, LGR5, LPAR6, LPGAT1, LPIN1, LRP4, LXN, LY96, LYZ, MAP7, MEP1A, MFAP5, MGAM, MGAT4A, MGP, MS4A4A, MS4A6A, MSLN, MSRB2, NEFH,
NELL2, NID2, NIPA2, NLGN4X, NME4, NPY, NR2F2, NR3C1, NRCAM, NSG1, NUDT11, OLFM4, PCP4, PDGFC, PDLIM4, PDZK1, PEG3, PELI2, PLA2G2A, PLAAT4, PLBD1, PLXNC1, PRDX2, PRPH, PRUNE2,
PSAP, PSMA3, PSMD2, PTGER2, PUF60, RABAC1, RARRES1, RBKS, RBM34, RBP1, REEP1, REG1A, REG3A, RETREG1, RNASE6, RPL36AL, RPS26, RPS4Y1, RTRAF, SCG5, SEMA3B, SEMA6A, SERPINA3, SFRP1, SFRP4,
SGCB, SIDT2, SLC22A5, SLC2A5, SLC44A4, SLC46A3, SMAD1, SNRPF, SOD2, SORBS1, SOX11, SPINK2, SPOCK2, SPR, STOM, SULT1A1, TARP, TAX1BP3, TENT5A, TFF1, TGFBR3, TIMM9, TLE2, TM4SF20, TM9SF3,
TMEM158, TMEM176B, TNFAIP2, TNFAIP3, TNFSF4, TOMM34, TRAPPC3, TRIM44, TSPAN8, TXNL1, TYROBP, UFD1, VILL, VIM, VNN1, VPS28, VSIG4, WDTC1, WT1, YME1L1, YWHAB, ZG16, ZNF430, ZNF586, ZNF91
